Organism: Homo sapiens
Source: Harmonizome dataset NIBR DRUG-seq U2OS MoA Box Gene Expression Profiles
Set type: drug perturbation
Association: gene-drug perturbation associations by differential expression of gene following drug perturbation
Measurement: gene expression by RNA-seq

Increased expression (1):
- MYL6 (myosin light chain 6)

Gene list: BC-43-HJ69_0.1uM
Dose=0.1uM, Phenelzine, MAO Inhibitors targeting MAOA (Novartis, 3675)
Link: https://pubchem.ncbi.nlm.nih.gov/compound/3675
